Gene set: Encorafenib_NCI-H2347
Species: Homo sapiens
Database: Harmonizome dataset Tahoe Therapeutics Tahoe 100M Perturbation Atlas
Description: Encorafenib perturbation in NCI-H2347 cell line (Tahoe Therapeutics)
Set type: drug perturbation
Association: gene-drug perturbation associations by differential expression of gene following drug perturbation
Measurement: gene expression by RNA-seq

Increased expression (100):
ITGA2, LAMC2, DCBLD2, YWHAZ, SAMD4A, EXT1, EFNA5, DTNA, LPP, LMO7, TRIO, LAMB3, MAP1B, GBE1, ERBIN, FBXO32, NAV2, SMURF1, ABL2, IGF2BP2, TJP1, EGFR, INPP4B, VGLL3, HDAC9,
ACTG1, RCOR1, ATXN1, JARID2, ZSWIM6, MACF1, CD44, CCND1, MYO1E, SVIL, MYO5B, CSNK1A1, FNIP1, SH3KBP1, ABTB2, RASAL2, AKAP13, LIMCH1, DST, FLNA, PLEC, ZBTB20, TEAD1, RALGPS2, SEC31A,
ANTXR2, DSPP, KLF7, ATP11A, MYH9, NPM1, PEG10, FER, CLTC, MICAL3, ERRFI1, DYNC1H1, TUBB4B, ARIH1, ARHGAP5, BLZF1, SEMA3A, AGAP1, SBF2, NUMB, ITCH, HIVEP2, FN1, PPP2R3A, MAML2,
MCTP2, EEF2, PRKCA, MACC1, JUP, EGR1, NF1, SIPA1L1, GOLGB1, KLF6, ANKRD17, PGBD5, KLF12, SPSB1, BMPR2, ZBTB38, DAPP1, FGD4, CAB39, BTBD9, MAP4, SCFD1, ANO6, INTS6, PPARD

Decreased expression (100):
GAPDH, HSP90B1, FTL, TSC22D2, PTMA, ERO1A, HSPA5, S100A6, FAM13A, POTEF, TMSB10, NDRG1, RPS6, RBPJ, UBC, G0S2, FXR1, FAM162A, S100A10, NPEPPS, PABPC1, NAMPT, MAP4K5, RNF145, NUCKS1,
RPL8, ADAM9, KMT2E, LOC112694756, PKM, IFITM3, IGFBP3, NFKBIA, P4HB, CANX, RPLP1, SQSTM1, SLC2A3, QKI, DSTN, LDHA, DYRK1A, CTNNB1, TPI1, RLF, TFG, RPS23, RHOA, EIF1, TPT1,
RYBP, SSBP2, GARS1, LY6E, USP3, PGK1, HILPDA, PCBP2, MT2A, ZNF292, RPLP0, RHEB, KDM5B, SDC4, RBM39, GPRC5A, FOSL1, B2M, RPL28, CAPZA2, RPLP2, IFITM1, MXD1, SETD5, TOP1,
HLA-A, CCNL1, RPL32, APLP2, RAD21, AREG, DEK, RPS19, LMAN1, S100A9, ZFP36L1, RPL35A, MARCHF6, ENO1, GNAS, RPL19, ATP5F1B, RPL11, RPL27A, UBA6, RPS13, YBX1, PDIA3, DHX9, PTP4A2
